Organism: Homo sapiens
Source: Harmonizome dataset LINCS L1000 CMAP Signatures of Differentially Expressed Genes for Small Molecules
Set type: small molecule perturbation
Association: gene-small molecule associations by differential expression of gene following small molecule perturbation
Measurement: gene expression by L1000 assay

Increased expression (35):
CHIC2, MARCKS, PABPN1, 1060P11.3, KYNU, H2AC6, EID1, GPX3, IQGAP1, LZTFL1, SCAND1, PCBP2, CNPY3, PNMA1, AMIGO2, TSC22D3, SLC2A10, CTSD, NUPR1, CAMLG, OXA1L, ALDH6A1, UBE3B, LEPROT, SLC38A1,
CD1E, PDE2A, SNHG32, WDTC1, PIK3IP1, HDAC6, WDR7, SORBS3, HMOX1, PAPSS2

Decreased expression (59):
SPARC LGALS3 PDLIM1 HBEGF TMEM158 ITM2A JCHAIN PTP4A3 MYBPC1 ACAT2 CAV1 AKAP12 ALOX5 ELOVL2 PCOLCE2 ITGA4 TPM4 DES FABP7 RUBCNL ACTN2 KLK11 ADGRL2 NEB PLA2G2A
SERPINE2 LTF LYZ EZH2 APOB COL9A3 TTN SORBS1 FOSL1 TFRC NTS CKM PDE4B FGFR2 TPSB2 IGHM SLN DEFA5 ATG3 SERPINB2 IGL FABP5 IGFBP3 PTGS1 CXCL8
DIPK1A IGF1 HILPDA CEACAM1 TPSAB1 CHI3L1 LUM NES SLC16A1

Gene list: BRD-A25736793_everolimus_HCC515_24_h_0.37_um
